Experiment: CBX2 KO MOUSE GSE29485 CREEDSID GENE 381 UP
Species: Mus musculus (genes given as human orthologs)
Database: ChEA3 benchmark signatures
Content: genes that go up after a single transcription factor is knocked out, knocked down or overexpressed (GEO study)

Genes (195):
ACKR3 ACTN3 ADAMTS20 ADAMTS6 ADAMTSL4 ADCY2 ADCY6 ADGRB3 ALCAM ALX1 ANO1 ANO4 APLP1 ARHGAP20 ARHGAP22 ASIC1 ASIC2 ASTN1 ATP2B1 B3GLCT B3GNT9 BEND4 BICC1 BMI1 BMP4
BMP5 BMPER BNC1 C1QTNF12 C1QTNF3 CALML4 CCK CCN4 CDH11 CDH2 CELF4 CFH CHST11 CLMP CLSTN2 COL1A1 COL3A1 COL4A5 COL4A6 COL6A1 COL6A2 COL6A3 COL8A2 CPZ CRCT1
CRISPLD1 CRISPLD2 CYP7B1 DACH2 DKK2 DLK1 DNER ECM1 EFEMP1 EFNA3 EGFLAM ENPEP ENPP4 ESCO2 FAH FAM171B FAM43A FLRT2 FLRT3 FMOD FOXC1 FOXP1 FRAS1 G6PC2 GAS1
GATA2 GATA5 GDF10 GPR85 GRHL1 GRIA4 GUCY1A1 HEY2 HIC1 HIGD1C HOXA5 HOXA9 HOXC10 HOXC4 HOXC8 HSPA2 IBSP ID2 ID4 IL1RAPL1 IL33 ISLR ITM2A KCNAB1 KCNJ8
KCNQ5 KCNT2 KIF26B KIFAP3 KRT19 LDB2 LDLRAD3 LHFPL6 LINGO1 LRATD1 LRRN4 LRRTM4 LTBP1 LUM MC2R MEIS2 MEX3B MEX3D MFAP4 MGAM MGP MMP2 MN1 MYRF NAALAD2
NBEA NEFL NEFM NEGR1 NFIB NR2F1 NSG2 PAMR1 PARM1 PBX3 PCDH11X PCDH19 PCDH8 PCDHB3 PDZRN4 PGM5 PLOD2 PLSCR1 POSTN PPARGC1A PPP1R3B PRNP PROCR PRR5L PTER
PTGER4 PTGS1 PTN RAB33A RAI2 RARB RBMS3 RND3 RNF112 RNF150 S100A4 S100A6 S100A8 SEMA3D SFRP1 SFRP2 SHISA3 SLC22A3 SLIT3 SMARCA2 SNTA1 TAFA2 TAGLN TBX18 TENM3
TENM4 TGFB3 TGM2 TMCC3 TMEM119 TMEM178A TMEM45A TMIGD1 TMTC2 TRIM9 TWIST1 TWIST2 UNC5C UNC5D UPK1B VLDLR WSB1 ZBTB8A ZCCHC12 ZEB2
